Organism: Homo sapiens
Source: Harmonizome dataset Tahoe Therapeutics Tahoe 100M Perturbation Atlas
Set type: drug perturbation
Association: gene-drug perturbation associations by differential expression of gene following drug perturbation
Measurement: gene expression by RNA-seq

Increased expression (100):
- EXT1 (exostosin glycosyltransferase 1)
- PTGES2 (prostaglandin E synthase 2)
- OGA (O-GlcNAcase)
- ARIH1 (ariadne RBR E3 ubiquitin protein ligase 1)
- HYCC1 (hyccin PI4KA lipid kinase complex subunit 1)
- COG5 (component of oligomeric golgi complex 5)
- TASP1 (taspase 1)
- DDX5 (DEAD-box helicase 5)
- TNFRSF10B (TNF receptor superfamily member 10b)
- SMYD3 (SET and MYND domain containing 3)
- KDM4B (lysine demethylase 4B)
- RYBP (RING1 and YY1 binding protein)
- TOP1 (DNA topoisomerase I)
- VCL (vinculin)
- PSME4 (proteasome activator subunit 4)
- MRTFA (myocardin related transcription factor A)
- NUP58 (nucleoporin 58)
- KDM3A (lysine demethylase 3A)
- OSBPL9 (oxysterol binding protein like 9)
- PIBF1 (progesterone immunomodulatory binding factor 1)
- FN1 (fibronectin 1)
- ASCC3 (activating signal cointegrator 1 complex subunit 3)
- RASA2 (RAS p21 protein activator 2)
- TPR (translocated promoter region, nuclear basket protein)
- CPEB4 (cytoplasmic polyadenylation element binding protein 4)
- NGLY1 (N-glycanase 1)
- UBE2E2 (ubiquitin conjugating enzyme E2 E2)
- CHCHD3 (coiled-coil-helix-coiled-coil-helix domain containing 3)
- TSC22D2 (TSC22 domain family member 2)
- STAT3 (signal transducer and activator of transcription 3)
- RB1CC1 (RB1 inducible coiled-coil 1)
- NEBL (nebulette)
- PIK3C2A (phosphatidylinositol-4-phosphate 3-kinase catalytic subunit type 2 alpha)
- VPS13B (vacuolar protein sorting 13 homolog B)
- NEDD9 (neural precursor cell expressed, developmentally down-regulated 9)
- NR6A1 (nuclear receptor subfamily 6 group A member 1)
- ACTN4 (actinin alpha 4)
- BTAF1 (B-TFIID TATA-box binding protein associated factor 1)
- GSK3B (glycogen synthase kinase 3 beta)
- MAPK8 (mitogen-activated protein kinase 8)
- GMDS (GDP-mannose 4,6-dehydratase)
- SMG1 (SMG1 nonsense mediated mRNA decay associated PI3K related kinase)
- HNRNPA2B1 (heterogeneous nuclear ribonucleoprotein A2/B1)
- PLEKHA5 (pleckstrin homology domain containing A5)
- CALU (calumenin)
- PPM1B (protein phosphatase, Mg2+/Mn2+ dependent 1B)
- TFG (trafficking from ER to golgi regulator)
- BRWD1 (bromodomain and WD repeat domain containing 1)
- TAOK3 (TAO kinase 3)
- SLC38A1 (solute carrier family 38 member 1)
- TM9SF3 (transmembrane 9 superfamily member 3)
- MDM2 (MDM2 proto-oncogene)
- DCBLD2 (discoidin, CUB and LCCL domain containing 2)
- NCOA3 (nuclear receptor coactivator 3)
- HNRNPU (heterogeneous nuclear ribonucleoprotein U)
- ABTB2 (ankyrin repeat and BTB domain containing 2)
- PPP3R1 (protein phosphatase 3 regulatory subunit B, alpha)
- UBA6 (ubiquitin like modifier activating enzyme 6)
- PPFIA1 (PPFI scaffold protein A1)
- MCTP1 (multiple C2 and transmembrane domain containing 1)
- SDCBP (syndecan binding protein)
- INSIG1 (insulin induced gene 1)
- PDLIM5 (PDZ and LIM domain 5)
- RPL13A (ribosomal protein L13a)
- TTC3 (tetratricopeptide repeat domain 3)
- CTNND1 (catenin delta 1)
- TUSC3 (tumor suppressor candidate 3)
- SAMD4A (sterile alpha motif domain containing 4A)
- IRS2 (insulin receptor substrate 2)
- POLR2A (RNA polymerase II subunit A)
- MYO10 (myosin X)
- BNIP3L (BCL2 interacting protein 3 like)
- BRD4 (bromodomain containing 4)
- HYCC2 (hyccin PI4KA lipid kinase complex subunit 2)
- ZSWIM6 (zinc finger SWIM-type containing 6)
- SIPA1L1 (signal induced proliferation associated 1 like 1)
- ZFAND6 (zinc finger AN1-type containing 6)
- VEZT (vezatin, adherens junctions transmembrane protein)
- FAR1 (fatty acyl-CoA reductase 1)
- ADAM9 (ADAM metallopeptidase domain 9)
- LRRFIP2 (LRR binding FLII interacting protein 2)
- HIVEP2 (HIVEP zinc finger 2)
- KIAA1217 (KIAA1217)
- PDE8A (phosphodiesterase 8A)
- JAK1 (Janus kinase 1)
- NFAT5 (nuclear factor of activated T cells 5)
- USP15 (ubiquitin specific peptidase 15)
- DTNA (dystrobrevin alpha)
- AFF1 (ALF transcription elongation factor 1)
- SNX1 (sorting nexin 1)
- OSBPL8 (oxysterol binding protein like 8)
- CSDE1 (cold shock domain containing E1)
- LIMS1 (LIM zinc finger domain containing 1)
- HIF1A (hypoxia inducible factor 1 subunit alpha)
- RNMT (RNA guanine-7 methyltransferase)
- FAM13A (family with sequence similarity 13 member A)
- AKT3 (AKT serine/threonine kinase 3)
- CD55 (CD55 molecule (Cromer blood group))
- VPS53 (VPS53 subunit of GARP complex)
- PRKCA (protein kinase C alpha)

Decreased expression (100):
- MT2A (metallothionein 2A)
- HSPA5 (heat shock protein family A (Hsp70) member 5)
- ERO1A (endoplasmic reticulum oxidoreductase 1 alpha)
- FTL (ferritin light chain)
- HSP90AA1 (heat shock protein 90 alpha family class A member 1)
- MAP4K4 (mitogen-activated protein kinase kinase kinase kinase 4)
- MYO1E (myosin IE)
- GAPDH (glyceraldehyde-3-phosphate dehydrogenase)
- TMSB10 (thymosin beta 10)
- ASPH (aspartate beta-hydroxylase)
- HSP90B1 (heat shock protein 90 beta family member 1)
- IGF2 (insulin like growth factor 2)
- GPC6 (glypican 6)
- ITGA2 (integrin subunit alpha 2)
- GRB10 (growth factor receptor bound protein 10)
- PABPC1 (poly(A) binding protein cytoplasmic 1)
- BACE2 (beta-secretase 2)
- VIM (vimentin)
- ZBTB20 (zinc finger and BTB domain containing 20)
- CEMIP (cell migration inducing hyaluronidase 1)
- MKLN1 (muskelin 1)
- PDE4D (phosphodiesterase 4D)
- PITPNC1 (phosphatidylinositol transfer protein cytoplasmic 1)
- FMNL2 (formin like 2)
- PKM (pyruvate kinase M1/2)
- RPL11 (ribosomal protein L11)
- ZC3HAV1 (zinc finger CCCH-type containing, antiviral 1)
- DYRK1A (dual specificity tyrosine phosphorylation regulated kinase 1A)
- MACF1 (microtubule actin crosslinking factor 1)
- RPS19 (ribosomal protein S19)
- AKAP12 (A-kinase anchoring protein 12)
- ERBIN (erbb2 interacting protein)
- LAMB3 (laminin subunit beta 3)
- SEPTIN10 (septin 10)
- EGFR (epidermal growth factor receptor)
- RNF213 (ring finger protein 213)
- EFNA5 (ephrin A5)
- S100A6 (S100 calcium binding protein A6)
- NCOR2 (nuclear receptor corepressor 2)
- DOCK5 (dedicator of cytokinesis 5)
- SMURF1 (SMAD specific E3 ubiquitin protein ligase 1)
- PARP14 (poly(ADP-ribose) polymerase family member 14)
- LMNA (lamin A/C)
- SSH2 (slingshot protein phosphatase 2)
- SMAD3 (SMAD family member 3)
- PMEPA1 (prostate transmembrane protein, androgen induced 1)
- RPL37A (ribosomal protein L37a)
- SEPTIN7 (septin 7)
- AGAP1 (ArfGAP with GTPase domain, ankyrin repeat and PH domain 1)
- FTH1 (ferritin heavy chain 1)
- MBNL1 (muscleblind like splicing regulator 1)
- TFPI2 (tissue factor pathway inhibitor 2)
- VEGFA (vascular endothelial growth factor A)
- NDRG1 (N-myc downstream regulated 1)
- FBF1 (Fas binding factor 1)
- RPS10 (ribosomal protein S10)
- SERPINA1 (serpin family A member 1)
- RTN4 (reticulon 4)
- NALF1 (NALCN channel auxiliary factor 1)
- MUC16 (mucin 16, cell surface associated)
- PLOD2 (procollagen-lysine,2-oxoglutarate 5-dioxygenase 2)
- TPI1 (triosephosphate isomerase 1)
- KANSL1 (KAT8 regulatory NSL complex subunit 1)
- APLP2 (amyloid beta precursor like protein 2)
- ANKHD1 (ankyrin repeat and KH domain containing 1)
- UBL3 (ubiquitin like 3)
- PDE10A (phosphodiesterase 10A)
- LRRFIP1 (LRR binding FLII interacting protein 1)
- LPP (LIM domain containing preferred translocation partner in lipoma)
- CD109 (CD109 molecule)
- LOC112694756 (uncharaterized LOC112694756)
- BCAS3 (BCAS3 microtubule associated cell migration factor)
- IMMP2L (inner mitochondrial membrane peptidase subunit 2)
- FNDC3B (fibronectin type III domain containing 3B)
- ZMYND8 (zinc finger MYND-type containing 8)
- DIAPH3 (diaphanous related formin 3)
- RHOBTB3 (Rho related BTB domain containing 3)
- B2M (beta-2-microglobulin)
- IGFBP3 (insulin like growth factor binding protein 3)
- NF1 (neurofibromin 1)
- AKAP9 (A-kinase anchoring protein 9)
- CNOT4 (CCR4-NOT transcription complex subunit 4)
- EZR (ezrin)
- MAML2 (mastermind like transcriptional coactivator 2)
- ANO6 (anoctamin 6)
- RPS16 (ribosomal protein S16)
- KIF13A (kinesin family member 13A)
- PBX3 (PBX homeobox 3)
- HOOK2 (hook microtubule tethering protein 2)
- LUC7L2 (LUC7 like 2, pre-mRNA splicing factor)
- AHNAK (AHNAK nucleoprotein)
- PTPRM (protein tyrosine phosphatase receptor type M)
- NRDC (nardilysin convertase)
- CALM2 (calmodulin 2)
- PARD3 (par-3 family cell polarity regulator)
- WNK1 (WNK lysine deficient protein kinase 1)
- CLIP2 (CAP-Gly domain containing linker protein 2)
- SMARCC1 (SWI/SNF related BAF chromatin remodeling complex subunit C1)
- VGF (VGF nerve growth factor inducible)
- RIGI (RNA sensor RIG-I)

Set: Belinostat_NCI-H2122
Belinostat perturbation in NCI-H2122 cell line (Tahoe Therapeutics)
